Organism: Rattus norvegicus
Source: Enrichr library TG GATES 2020
Set type: genes differentially expressed in rat or human cells and tissues after a compound
Resource: https://toxico.nibiohn.go.jp/english/

Genes (341):
6430548M08Rikl, Abca8, Abcc3, Abcc8, Abhd2, Ablim1, Acer2, Acp5, Acsl5, Acsm2, Acsm3, Acss1, Actn1, Adamts1, Adgre1, Adh1c, Adh7, Ahsp, Aif1, Akr1b1, Alas1, Alas2, Aldh1a1, Aldoa, Alox15,
Ankrd44, Anxa3, Ap1s2, Apobec1, Aqp1, Arhgap9, Arhgef26, Arl11, Arpc1b, Arrb2, Atp1b1, Avpr1a, Axl, Bdh2, Blvra, Bpgm, C1qa, C1qb, C1qc, Ca2, Ca3, Camk2d, Capg, Ccl21, Ccl6,
Ccnd1, Cd14, Cd163, Cd200r1l, Cd300a, Cd53, Cd5l, Cd68, Cd83, Cd9, Cdc25b, Cdc42ep4, Cdh17, Cdr2, Cfd, Chsy1, Cimap1b, Cish, Clca2, Clec4a3, Clic2, Cotl1, Crem, Crlf2, Csad,
Csf1r, Csrp1, Ctsd, Ctse, Ctss, Ctsz, Cxcl12, Cyba, Cyp1a2, Cystm1, Dab1, Ddhd1, Dmpk, Dpp7, Dram1, Dusp1, Echdc1, Eeig2, Efna1, Efna5, Enc1, Enpp2, Enpp4, Enpp5, Epb41l3,
Epcam, Exph5, Fam13a, Fam89a, Fcer1g, Fcgr3a, Fcna, Fermt3, Fgl1, Fgl2, Flcn, Flii, Fmo5, Folr2, Fxyd5, Fyb1, Gadd45a, Gadd45b, Gadd45g, Gas6, Gask1b, Gata4, Gbp2, Gdf15, Ggta1,
Glyatl2, GM13377, Gmfg, Gne, Gngt2, Gnpda1, Gpam, Gpnmb, Gpr37l1, Gpr68, Gsta3, Gucy1b2, Hao2, Hbb-b1, Hck, Hcst, Hdac2, Hemgn, Heph, Herc6, Hes1, Hmox1, Hpgds, Hspa4l, Iah1,
Ier3, Ier5, Ifit2, Ifitm1, Ifrd1, Igfals, IGHM, Iglc1, Igll2, Igsf6, Il18, Il2rg, Il33, Il7r, Inhba, Ip6k2, Ipo11, Isg20, Itgal, Itgb2, Jchain, Kcnj15, Klrg1, Laptm5, Lcn2,
Lcp1, Lgals3, Lgals3bp, Lgmn, Lilra5, LOC100910973, LOC100911030, LOC100911506, LOC102550824, LOC290071, LOC501038, Lox, Lpin1, Lpxn, Lrg1, Lrp11, Lrp3, Lrrc8c, Lrtm2, Lss, Ly6e, Ly86, Mab21l3, Mfsd2a, Mgarp,
Mmp14, Ms4a6a, Msn, Mup4l1, Mx1, Myc, Myo5c, Naprt, Napsa, Nckap1l, Nectin2, Nim1k, Nox4, Npc2, Nr0b2, Nrep, Ntmt1, Nupr1, Obp3, Otulinl, P4ha1, Pctp, Per1, Pfkp, Phlda3,
Phtf1, Pik3c3, Pim3, Pip4k2a, Pira2, Pklr, Pla2g2a, Pla2g4a, Plaat3, Plau, Plk2, Plscr1, Pltp, Pou6f1, Ppp1r12a, Ppp1r3b, Ppp2r1b, Prkcb, Prlr, Proser2, Prune2, Psmb10, Psmg3, Ptafr, Pter,
Ptgs1, Ptpn18, Ptprc, Pycard, Rac2, Rapgef4, Rasgef1b, Rbm38, Rcan2, Rell1, Retreg1, Retsat, Rexo4, Rgs3, Rgs5, Rhag, Rhd, Rnd3, Rsad2, RT1-CE1, RT1-Da, RT1-Db1, Rtp3, S100a8, S100a9,
Sbk1, Sema3c, Serpina7, Sfi1, Sh3bgrl3, Shtn1, Sik2, Slc13a3, Slc15a3, Slc16a10, Slc16a13, Slc22a25, Slc22a8, Slc25a25, Slc35a4, Slc40a1, Slc46a1, Slc4a1, Slc6a6, Slc7a7, Slc8a1, Smpd3, Smpdl3b, Sp6, Spic,
Spta1, St6galnac4, Stac3, Stat1, Stat3, Sult2a6, Tardbp, Tcn2, Tfec, Tfpi, Tle1, Tm7sf2, Tmcc2, Tmem131, Tmem150c, Tmt1b, Tnfaip2, Tob2, Tp53inp1, Trim36, Tsc22d3, Tspan13, Tyrobp, Ube2o, Ucp2,
Ugt2b1, Ugt2b34, Ugt2b34l1, Unc93b1, Uri1, Usp2, Vamp7, Vangl1, Vopp1, Wfdc21, Wipf1, Xiap, Ybx3, Zdhhc23, Zfp354a, Zfp36l2

Gene set: 28d IPA
